Organism: Homo sapiens
Source: Harmonizome dataset LINCS L1000 CMAP CRISPR Knockout Consensus Signatures
Set type: gene perturbation
Association: gene-gene associations by differential expression of gene A following perturbation of gene B
Measurement: gene expression by L1000 assay

Increased expression (250):
MAP7, LCN2, SSBP2, ARHGAP29, AGR2, HMGCS1, MYB, NID2, TSPYL5, TFPI2, AUTS2, TXLNA, GPX3, PROM1, CXCL1, KAZN, IPO13, NNMT, DEPTOR, LIMCH1, SC5D, S100A8, DACH1, CYFIP2, SCGB2A2,
WDR7, MBL2, VNN1, RTN3, LSM5, HTRA1, FTH1, ESR1, SLC39A8, ZNF423, PTP4A2, POLR2L, RETREG1, PTK2B, TSPO, RRBP1, IRX5, NXN, TSPAN12, GNA11, PERP, PRG2, AEBP1, DHCR24, BEX4,
GNG11, CLDN3, ICAM2, MGLL, PCP4, HIP1, MAP3K5, NAV2, DEGS1, ADAMTS1, AHR, FIS1, RIPK4, ELN, IGFBP2, PLA2G2A, HOXC6, PLAAT3, SLPI, PCDH9, AZGP1, MYO6, ZSCAN18, FAM171A1, FST,
NBPF10, CAPN1, ICA1, ANXA3, GBE1, ATP2A3, QPCT, KRT7, ZNF329, TSPAN4, PRKAR2B, PIK3R1, ARHGEF18, CCND3, PITX3, CLDN4, FPR1, MYO5C, EHF, NOTCH1, HSPA1A, RPS4Y1, CHI3L1, MTUS1, DDAH1,
HEBP2, SORL1, BSPRY, S100A9, FADS1, MLLT3, F2RL1, LEPR, DGKZ, CASP10, MMP7, EHD2, PHF20, BGN, ZBTB18, KIAA0930, CDR2L, RAPSN, MMP9, SYNJ2, POLR2D, ADGRG6, GSTM3, GAS6, FAM107A,
DPYSL2, BASP1, ZBED2, MAPKBP1, SCGB2A1, NINJ2, CYP51A1, GAREM1, GUCY1A1, ITGA2B, CEACAM6, NYNRIN, MCUB, ADD3, CUX1, SRSF10, PTGER4, NPTX2, FCER1A, LTBP2, MACROD1, CTBP2, CCN2, FBLN5, EPB41L4B,
TOX3, POMZP3, ACAT2, CTNND1, CRISP3, SCGB1D2, PIP5K1C, ETS2, TBXAS1, PPP1R14B, ASS1, PHACTR2, CAMP, WWC1, PXDC1, FCGBP, VIM, SLC38A1, CLGN, RBPMS, AGO3, DUSP4, CILP, CLU, PDGFRA,
ITGBL1, CLC, INSR, SHB, MUC1, BAX, APOC1, PKP4, SOX9, ALDH8A1, SPRY2, CBX5, TARDBP, ZNF91, COMP, DOCK9, MYH10, SOD2, TCF4, ANGPT1, SPINT1, G0S2, HSPB1, LIPG, HOXC10,
GRK2, FLII, NPM3, CEACAM5, SPINK2, COBL, CDH11, CERS6, EPHA2, CYBA, LAMB1, STK38, COL6A3, YKT6, ACTN1, ENG, CCNA2, TLE2, NT5E, EGFL7, ERG, CTSD, LGALS4, ME1, BBLN,
ELF3, AKR1C2, TUBGCP3, GAL, SNX7, CP, TPD52L1, CRYM, TIMM22, CPT1A, MACROH2A1, OLFM4, ATP9A, ST6GALNAC5, VPS51, TES, PRPF4, AREG, OGDH, CD4, AKR1C3, SLC44A4, CYP4F3, GREM1, UCHL1

Decreased expression (249):
SLC16A1, IFI27, MYBPC1, HERPUD1, ISG15, XPO7, IFI44L, CDC20, SERPINA1, IFIT1, MAGEA3, OAS2, SLC6A8, CCL5, OAS1, S100A7, OASL, MXI1, HEY1, IFIT3, GNLY, HNMT, MMP11, FXYD3, POSTN,
FABP7, IFI6, SLC4A1, CHN1, EGR2, IL2RB, AIM2, P2RY14, CADM1, SLC2A1, HPGD, ABCG2, PRF1, IFI44, EEF1A2, IRF8, MS4A1, MT1E, DRC9, MT2A, RALB, RSAD2, CCL4, GPM6B, MX2,
TNFSF10, MKNK1, NES, SFRP1, EDNRB, ASAP1, DIO2, MSX1, ENTPD1, HILPDA, LGALS3BP, S100A10, GZMH, SMYD2, CD8A, ATP6V1D, PSMD10, SPINK5, ID3, LGALS3, GPC3, PTCH1, GDI2, ALAS2, GRIA2,
GZMA, CRABP1, FRZB, SLC2A3, DMD, NXT2, IFI16, TPBG, EPB42, SIAH2, TUBB2A, LY6D, PTPRZ1, KLRK1, DKK1, GYPC, JPT1, KAT2B, DAXX, SFTPA2, NCOA4, MT1G, ADAM19, HERC5, TGFBR3,
ACTB, CNTN1, BST2, NUDT9, RELB, TSPAN7, PHLDA1, NID1, BANK1, ANXA5, CSRP3, IVNS1ABP, CHKB, TLR4, DAZAP2, IFI35, CXCL13, CD59, IFITM1, RPS5, ALDH5A1, KRT6A, CA2, FAXDC2, BAG2,
SELENBP1, SLC25A37, HOXB7, RBM34, GREB1, JCHAIN, ACSL5, S100B, APOBEC3B, MOSPD1, RTP4, MT1H, FABP5, HLA-DRB1, MX1, LAIR2, SPRR2B, C1S, ELP3, IER2, A2M, PDE4B, GDE1, MYO1C, IKBKE,
APOBEC3G, NKG7, GABRP, RRAS2, COL21A1, SPARCL1, VSNL1, KRT17, ADAT1, CLEC2D, BACH1, SERPINA3, ALDH1A2, KIFAP3, CX3CR1, PLP1, CSRP2, MIA, DNAJC22, RBM38, DCTN4, AHSP, ACTG2, HERC6, COL4A5,
CTSE, CAPRIN2, VPS35, ADPGK, GRB7, TTN, ADH5, EIF2S3, PLEK2, RBBP7, UBE2J1, EXOC5, CLCN3, FGF13, EGR3, LRRC17, CASP2, GZMB, UQCRC2, SPRR3, COG7, XAF1, SRSF1, IFIT2, FZD5,
ACLY, KMO, PRDX2, GPR65, SNAP25, CD8B, NEK7, NLRP2, SPIB, XCL1, ENO2, FMOD, DDX60, LINC00623, DEFB4A, MT1F, GPRC5B, MAN2A1, SCGB1A1, RGS4, GNA13, TGIF1, CCNB1IP1, TMEM158, MARF1,
SP140, CFI, SLC30A1, SLC35G2, ERGIC2, DHRS9, STK17A, PAGE4, LYPD3, PRDX6, HSPB8, MT1HL1, DCBLD2, SEC14L1, MYBL1, P2RX4, PCSK5, CD96, SFTPB, ACTN2, SIRT7, ZDHHC6, CETN2, EXOSC4

Set: IDO2
Link: https://ncbi.nlm.nih.gov/gene/169355
